CPC008 HEPG2 6H-vu0365117-1-10.0
Homo sapiens, Enrichr library LINCS L1000 Chem Pert

Set type: genes differentially expressed after treatment with a drug or compound
Resource: https://clue.io/

Up-regulated or higher (100):
FAM53B, GABRB3, SPAG7, AP1M2, CORO1A, ASIC2, H2BC21, CCNF, ATF4, CHRNA9, APOE, CARMIL1, JPT2, EHMT1, CHD8, CASP6, HLF, CD6, CES2, ERLIN1, URI1, ARHGAP28, CACNG5, CEP85, GMCL1,
FNDC4, CEP97, ATP2B1, TMED10, SLC5A6, ACTG1, ANP32A, HTR5A, HEBP1, DNAI2, HOXA1, ANKRA2, ERG, ACTL8, HRC, CITED2, FFAR2, APBB1, HLTF, GATM, F11R, CCL5, NPRL2, CDH3, COL10A1,
KCNJ1, NTRK2, COPE, COPZ2, C10orf95, LAP3, LAMP5, CTTN, CEP72, MVB12B, DPYSL3, APEH, CIB2, BAHCC1, NPR2, EPB41L2, FDFT1, GPR137, HNRNPH2, CDV3, KIF5C, PPIL2, NUSAP1, CREB1, DTNB,
BPESC1, SYNGR3, CLDN7, DICER1, GAA, BEX4, ATP11A, ADH5, CAPN10, RAC2, BLVRB, REX1BD, HOMER2, SKIC2, SH3BP5, STK10, ZNF287, DNAH6, CACNG4, REEP5, IKBKB, AK2, DKK3, IKBKE, C11orf71

Down-regulated or lower (61):
- PNLIPRP1 (pancreatic lipase related protein 1)
- CCL22 (C-C motif chemokine ligand 22)
- FUBP1 (far upstream element binding protein 1)
- ADI1 (acireductone dioxygenase 1)
- AGGF1 (angiogenic factor with G-patch and FHA domains 1)
- ZNF821 (zinc finger protein 821)
- GGNBP2 (gametogenetin binding protein 2)
- CHST3 (carbohydrate sulfotransferase 3)
- PPP1R14B (protein phosphatase 1 regulatory inhibitor subunit 14B)
- HTR3A (5-hydroxytryptamine receptor 3A)
- AAGAB (alpha and gamma adaptin binding protein)
- ANAPC5 (anaphase promoting complex subunit 5)
- CLCNKB (chloride voltage-gated channel Kb)
- KDSR (3-ketodihydrosphingosine reductase)
- MARS1 (methionyl-tRNA synthetase 1)
- HUS1 (HUS1 checkpoint clamp component)
- COA1 (cytochrome c oxidase assembly factor 1)
- COPS7B (COP9 signalosome subunit 7B)
- MAU2 (MAU2 sister chromatid cohesion factor)
- KERA (keratocan)
- ATRX (ATRX chromatin remodeler)
- CD68 (CD68 molecule)
- ABCC6 (ATP binding cassette subfamily C member 6)
- BTF3P11 (basic transcription factor 3 pseudogene 11)
- GINS3 (GINS complex subunit 3)
- CDK10 (cyclin dependent kinase 10)
- AKAP13 (A-kinase anchoring protein 13)
- ABR (ABR activator of RhoGEF and GTPase)
- BIRC3 (baculoviral IAP repeat containing 3)
- IMPDH1 (inosine monophosphate dehydrogenase 1)
- PRY (PTPN13 like Y-linked)
- TIMM44 (translocase of inner mitochondrial membrane 44)
- IGF2R (insulin like growth factor 2 receptor)
- NR4A2 (nuclear receptor subfamily 4 group A member 2)
- LDAH (lipid droplet associated hydrolase)
- TSR3 (TSR3 ribosome maturation factor)
- AP3S2 (adaptor related protein complex 3 subunit sigma 2)
- TAPBPL (TAP binding protein like)
- ZNF862 (zinc finger protein 862)
- TJAP1 (tight junction associated protein 1)
- GALR1 (galanin receptor 1)
- NCR3 (natural cytotoxicity triggering receptor 3)
- TMCO1 (transmembrane and coiled-coil domains 1)
- CPSF7 (cleavage and polyadenylation specific factor 7)
- MCOLN1 (mucolipin TRP cation channel 1)
- TM4SF1 (transmembrane 4 L six family member 1)
- KHDRBS3 (KH RNA binding domain containing, signal transduction associated 3)
- AGBL3 (AGBL carboxypeptidase 3)
- DPT (dermatopontin)
- CTTN (cortactin)
- ATP6V0E1 (ATPase H+ transporting V0 subunit e1)
- ICAM3 (intercellular adhesion molecule 3)
- KLHL27 (kelch like family member 27)
- ABCC8 (ATP binding cassette subfamily C member 8)
- ALDH6A1 (aldehyde dehydrogenase 6 family member A1)
- ZNF83 (zinc finger protein 83)
- MAP2K2 (mitogen-activated protein kinase kinase 2)
- DYNC1LI2 (dynein cytoplasmic 1 light intermediate chain 2)
- KAT7 (lysine acetyltransferase 7)
- PSMD10 (proteasome 26S subunit, non-ATPase 10)
- IGFALS (insulin like growth factor binding protein acid labile subunit)
